Silenced gene: NAP1L1
Species: Homo sapiens
Database: CM4AI KOLF21J CRISPRi Gene Perturbation Atlas, Harmonizome

Up-regulated genes (232):
PPP3R2, ABCG8, LDLR, GJB1, CST1, PPBP, LCN1, PGM5, BTNL3, SLC38A12, HS3ST6, FKBP7, CRTAM, MAB21L2, XTBD1, CIT, HCRTR2, PBOV1, GADL1, DDX53, RGR, AZI2, MESP1, ACY1, SPDYC,
SDR16C5, SEC13, OR51I2, ZFP69, TNIP3, TMCO6, SPATA46, NCCRP1, KCNH3, ANKRD33, EXTL3, ANKFN1, ITPR1, SLC10A5, BRMS1, NPAS1, IL22RA1, OR2AG2, ZNF441, TRIM10, ARL5C, LYPD5, OCM2, IL33, ADRB3,
TAS1R1, PILRA, CYP2A6, LMOD3, FNDC4, C11orf91, DYNLRB2, APOBEC3H, NPFFR2, TPTE, CLEC5A, HSPB9, DLX6, UGT1A8, C22orf42, GREM1, HSH2D, ORM1, GUCY2D, CREB3L3, GFPT2, PLEK2, ECE2, SPMIP10, NDRG1,
UTP14A, CPNE5, DOK2, ADH1C, UTS2, C20orf202, GPR33, SACK1F, CBLIF, DND1, CDHR5, SPEF1, LST1, MFAP1, C1QTNF9B, ECT2L, SAMD11, NACA2, PCDHB1, ANKRD65, PLXNA2, PTH2, OR2A25, CCDC83, IL36R,
GREP1, IL12A, AMHR2, COL6A5, UBXN10, CALHM3, SOX4, CTRB1, KCNK9, SPAG8, LOC107986837, SLC22A23, TMC2, MARCOL, SLC10A6, CFAP299, OR52A5, TMEM275, KNSTRN, MOB2, WFDC11, IRX4, GOLGA8N, ITLN1, BNIP5,
KLHL35, ZNF20, OOSP1, NOP16, RNF224, CIB4, CNGB1, SGPP2, MRGPRX3, OOSP4A, SPMIP7, HSPA8, CFAP276, CD34, GLYATL1B, CLCA2, IL40, NWD1, OR2D3, P2RX6, S100A3, ASB5, RXFP2, NLRP6, LMX1A,
SLX1B, DUSP15, DEFB107B, OTOP2, ZNF366, FSCN2, TMEM121, TAS2R60, KL, ALPG, SST, WFDC10A, MEGF8, CSTL1, SAP30, GNG5B, ZIC4, PRSS41, TAF9B, ANO8, CHST5, LOC124903233, POPDC2, RAD51B, ITIH2,
CCL19, MLN, CCDC106, ZP2, RSPH14, BHLHE41, GPR26, NXPE1, GDF9, SCARF2, SLX9, MS4A13, SOWAHB, CYP4Z1, SPINT3, WDR64, ANKRD63, OR1G1, FSHR, NHLH1, ENDOD1, NOCT, H4C14, CORO1A, ITIH5,
XKR3, PIK3C2G, GALE, CPA2, UCN, ARSI, GNAI2, RPL39L, TMEM179, BRD7, ICAM4, GPR149, SLC35F5, CMKLR1, TCF19, SLC2A2, TCIM, GPR137C, IGIP, SHISA3, IFNE, DCAF8L2, ATL1, CRH, CRYBA1,
GLIPR1L2, SLC6A3, CCDC166, EOGT, KCNQ5, RSPO1, GABRB2
